# K562 RESVERATROL 10UM 24H

Organism: Homo sapiens
Source: Enrichr library Sciplex Drug Perturbation Signatures 2025
Set type: genes differentially expressed after treatment with a drug or compound
Resource: https://jaspar.elixir.no/

Up-regulated or higher (500):
SLCO2B1, GLG1, NCKAP1, RPL15, ARID1A, KIAA0232, RHOC, MACO1, NUCB2, TNFRSF1B, USP22, RPS10, RPS6KA3, SERINC1, MAPKAPK2, MOB1B, SSH1, TBCE, SRP54, TRIM24, TGFBR3, MAD1L1, TRPS1, FKBP8, RHOH,
DHFR, RAB6A, DCAF7, PRKRA, STK40, GMPR, PHF8, HERC4, STT3A, SRGN, AHDC1, LONP1, KIF1B, ECE1, SLAIN2, GCLM, XIAP, KIF5B, SERINC3, CLIC1, ARPC2, ICE2, E2F3, SLC38A1, RAPGEF2,
NLK, EPRS1, VPS35L, WASF2, PABPC1, HAT1, CANX, NEB, INTS6, GFOD1, EXTL3, DNAJC9, KPNB1, LRP8, RAB10, RSRP1, TXNRD1, LRIG2, FASN, POTEF, SIPA1L1, DOCK9, SPPL2A, STXBP5, SAP30BP,
NCAPG, ZNF609, TAF15, TSPAN5, FAM117A, CPPED1, EXOC6, ORC3, SACK1A, SLC5A3, HUWE1, FAM20B, TBC1D19, CFH, KLHL27, ZFAND3, SFTPA2, YWHAZ, CAP1, HSPA5, AFF4, TMEM217, CLPTM1, TMBIM6, MED13,
R3HDM2, PCSK6, MTPN, RPL32, HIPK2, PITRM1, ITCH, OSBPL8, RNF213, SLC38A10, WDHD1, PTPN7, SEL1L3, RPS8, LOC112694756, BRIP1, MAP1B, CTSH, GDA, RAB11FIP1, CFAP70, DEK, ARIH1, HERC2, WDR33,
KLHL22, PSMD14, MAU2, MYO18B, ZKSCAN1, IPO9, MPZ, PRKACB, KIF2C, RUNX1, SSR1, SESN2, RPL7, ZER1, FBXL17, TUSC3, MAN1A1, CDCP1, BACH2, SESN1, EEF2, CCND3, SOD1, SORT1, DCP2,
HS3ST3A1, MYDGF, SECISBP2L, RAI14, STX18, TAF1, SQLE, MAP4K3, NCOA2, ITPA, OSBPL6, SLC20A1, SAE1, ITGAV, GOLGB1, P2RX1, ARID1B, CLN8, DIPK2A, ACTG1, POLH, STAT3, ST3GAL3, ACO2, KLHL8,
NIBAN1, DMWD, SCN9A, ACSM3, OS9, ENSA, ADAMTS14, STK17B, DCAKD, DDIT4, CTNNAL1, TBCK, NFE2L1, INTS4, ELK4, LAPTM4B, USP6NL, NUP107, DOCK6, GIT2, TXNDC12, RAB3GAP2, SSR2, NCOA6, SEC13,
GAB2, SELENOI, ASCC1, LTN1, DOCK11, XRN1, IER3, CLCN3, CSRNP1, IQGAP1, LMAN1, SEC24A, RPS6KA5, HMGCS1, SH3KBP1, TRAM1, DOK7, RPS6KC1, INSIG1, MICU1, HIBCH, DNAJC1, PTPRC, BCAT1, NBAS,
KIF13A, MYO3B, CLIP1, AMFR, ATP2B1, ARIH2, GSDME, BBX, GFPT1, ERBIN, SAMD4A, ATP11B, ORAI2, AP2S1, SEC31A, UGGT1, ZNF326, UBXN7, TLN1, KANSL1, BPTF, HADHB, EMC3, SND1, ARHGAP21,
PI4KA, TUT4, NIPBL, CBFA2T2, TMSB10, UQCRC1, PRKAG1, TRIM28, APOLD1, N4BP2L2, SEC24C, MYO1D, ERCC1, CD81, ENOX2, TRIM56, RDX, MICAL2, ATF5, PCDHB16, ARHGAP18, LRIG1, TLK1, OSBPL9, CTSL,
PSEN1, PLOD1, HS2ST1, IQGAP2, SQSTM1, TES, AHI1, MFGE8, PPARD, ZNF83, PGRMC2, POLE2, RECQL, MARCHF3, SLC25A37, LUC7L, INTS7, HNRNPR, PARD3B, FBXL13, CD63, MED15, IL6ST, IARS1, ELF2,
UBL4A, IGF2BP1, YES1, HARS1, DDIT3, TOP1, EGFL7, ZC3H7A, AP1G1, PLCL1, N4BP2, OSBP, STIL, GPR107, SETX, RTN4, CYSTM1, COX5B, UBB, SEL1L, CLIC4, GATAD2A, ELOVL6, STYXL1, SH3D19,
ITPR1, PLD3, POU6F2, SPC25, TET2, PRKCB, SEC24D, PPIB, RAB28, PDIA4, PHIP, TMEM209, CNOT10, SH3BGRL3, CD44, FLNA, NUCKS1, EIF2AK2, HDAC4, TGFB1, MAP7, WDFY3, FNDC3B, KLHDC10, CTSD,
VIM, DOCK8, SLC3A2, DLK1, MAML2, SSH2, EML4, BICD1, DIAPH3, VPS13B, MPHOSPH10, UBE2D2, PMS2, ARHGAP6, RPL31, PSME4, TRIB3, CARS1, HSP90B1, SLC30A5, DSG2, CCSER2, FANCI, ACSL4, HBE1,
CDK5RAP2, PDIA3, LIN54, LRRC4B, RPN2, HBG2, HM13, SLC7A11, HBZ, CALU, LRIF1, DMD, GPAT3, RNF215, GOT2, FANCD2, INHBE, MDM4, HSPA9, FNDC3A, EGR1, CLIP2, MAGT1, TPM4, HLCS,
EIF3I, TPI1, GABBR1, ITGA5, GDF15, CDT1, FLNB, KRT8, DAPK1, BCL6, EPHB6, HMBOX1, TMEM167A, SPG7, ACAD10, HOMER2, WDTC1, ST3GAL2, AAK1, FTL, POLR2A, TMEM41A, TBC1D5, PARP1, PHTF1,
ADAM17, ATP13A3, METTL22, POLK, SYNRG, SCAF11, LIMS1, WASL, SCD, RPL19, IBTK, NT5C2, ANKRD17, TIMP1, OGA, KIF2A, RNF145, SETD2, SNX14, SLC35F5, MACROH2A1, USP8, UBC, NPEPPS, ACSL3,
EIF1, CD58, STAU2, ACYP2, TMCO1, CREB3L2, P4HB, MOGAT1, ASXL1, PIK3C2A, CFAP161, BCL2L1, SNX29, TAGLN2, ABTB2, LITAF, KIF13B, SLC7A5, BTAF1, ZNF846, SERPINE1, ZNF518A, ELL2, SORCS1, UBE2V2,
SMYD3, FBXO42, PPP3CA, NUCB1, PHGDH, MACF1, RNF24, CLTCL1, CTNNA1, LIMA1, MELK, ZNF280B, MINDY2, BRD4, TMEM41B, FTH1, CALR, FAM78A, HPCAL1, ADARB1, RETREG3, RPL3, CSMD1, CAVIN1, RPS28

Down-regulated or lower (499):
ABCA3, ABL1, ABL2, ACACA, ACBD6, ADAMTS6, ADGRE5, ADGRV1, AEBP2, AFF1, AFG1L, AFG2A, AFMID, AGAP1, AGAP3, AGFG1, AGO1, AGPS, AHNAK, AIG1, AK1, AKAP9, ALG13, ANKLE2, ANKRD11,
ANKRD27, ANP32A, AOPEP, AP2B1, AP3B1, ARFGEF2, ARHGAP11B, ARHGAP17, ARHGAP24, ARHGAP35, ARL15, ASPM, ATAD2B, ATAD3A, ATAD5, ATF6, ATG7, ATP5F1C, ATP6V1H, ATXN2, ATXN7L1, BAIAP2L1, BAZ1B, BCOR, BCR,
BDP1, BIRC6, BMP2K, BMPR2, BRAF, BRWD1, BRWD3, BTBD1, BTNL9, BZW2, CAB39, CALN1, CAMKMT, CAPN7, CAPRIN1, CASK, CBFA2T3, CCDC138, CCDC6, CCDC66, CCDC91, CCNY, CD46, CD59, CDC14A,
CDC42SE2, CDC7, CDCA2, CDKAL1, CDYL, CELSR2, CENPF, CENPP, CEP170, CEP350, CEP83, CEP85, CEP85L, CERT1, CHAF1A, CHCHD3, CHD3, CHD4, CHMP4B, CKAP5, CLOCK, CLSTN1, CNKSR3, CNOT1, CNST,
COA1, COA7, COMMD10, COMT, COP1, COXFA4, CPEB1, CPED1, CR1L, CREBBP, CSDE1, CSE1L, CSNK1D, CTBP2, CTDSPL, CUL5, CUX1, DDX46, DENND1A, DENND5A, DIDO1, DIS3L2, DLGAP3, DNAH14, DNAJC2,
DNAJC5, DNAJC6, DNAJC7, DNMT1, DPP9, DRC8, DYNC2I1, ECPAS, EIF2B3, EIF3A, EIF3H, EIF4B, EIF4G1, EIF5AL1, ENO1, ENOSF1, EPB41, ERI1, ESF1, ESYT2, ETF1, ETFA, EVI5, EVL, FAM178B,
FAM222B, FARS2, FBXL20, FBXL5, FGF13, FHIT, FKBP15, FKBP5, FOXJ3, FOXP1, FUT8, FXR1, FYCO1, FZR1, G3BP1, GABRG3, GALNT10, GALNT5, GAPDH, GAPVD1, GDI2, GDNF, GDPD1, GGNBP2, GLUL,
GLYAT, GNAS, GNL2, GNPDA1, GOLGA4, GORASP2, GPATCH4, GPBP1L1, GRB10, GSE1, GTF2I, GTPBP4, GYS1, HBS1L, HDAC8, HEATR1, HECTD4, HIP1, HIRA, HLTF, HNRNPA2B1, HNRNPA3, HNRNPD, HNRNPH1, HNRNPU,
HSP90AA1, HSP90AB1, HSPA8, HSPG2, IGF1R, IGF2BP2, IKBKB, IMMP2L, IWS1, JARID2, KARS1, KAT6A, KCNQ5, KDM1B, KHDC4, KIF20B, KIFC3, KLHDC4, KMT2A, KMT2C, KNL1, KPNA6, LARP1, LARP4, LBR,
LCLAT1, LCOR, LGR4, LIN28B, LRBA, LRP12, LRPPRC, LRRFIP1, LUC7L3, LYN, LYRM4, MAP3K4, MAPK1, MAPK14, MAST2, MBD5, MBNL1, MBOAT7, MCM9, MDN1, MECP2, MED13L, MEIOB, MEIS2, METTL16,
MFN2, MITF, MKI67, MKLN1, MLLT10, MLXIP, MMS19, MORF4L2, MRTO4, MTCH2, MTDH, MTHFD1L, MXI1, MYH10, MYO9B, NALF1, NAV1, NCK1, NCOR1, NCOR2, NCR3LG1, NDUFAF2, NDUFV1, NDUFV3, NF1,
NFATC2IP, NFATC3, NFIA, NIPSNAP2, NOL4L, NOL9, NONO, NOP58, NPM1, NR6A1, NSMCE2, NUDC, NUMB, NUP155, NUP160, NUP210, NUP98, NUS1, OXNAD1, PACS1, PAICS, PAN3, PARD3, PARD6B, PARVB,
PCDH9, PDE8A, PDSS1, PDSS2, PEX14, PFKFB4, PGK1, PIAS2, PICALM, PIF1, PITX1, PKM, PKP4, PLEKHM2, POLA1, POLR1A, POU2F1, PPM1E, PPM1F, PPM1H, PPP1R12B, PPP1R9B, PPP4R3A, PPP6R2, PRELID2,
PRIM2, PRKAR2B, PRKDC, PROC, PRPF40A, PRRC2C, PSMA1, PSMD12, PTK2, PTP4A2, PUM3, PUS7, QPCTL, RABGAP1, RAD51B, RANBP10, RANBP2, RAP1GDS1, RBBP6, RBM6, REEP3, RHAG, RHEB, RHOT1, RIC8B,
RMND1, RNASE12, RNF10, RPF2, RPL22, RPL27A, RREB1, RRP1B, RRP7A, RSRC1, SAFB, SATB2, SCAI, SCAND3, SCARB1, SCFD2, SEC11A, SEH1L, SEMA3A, SEMA3C, SEMA4B, SENP5, SEPTIN11, SEPTIN9, SERBP1,
SERPINA2, SF3A3, SGMS1, SIK2, SKA2, SLC25A1, SLC25A17, SLC25A21, SLC25A25, SLC25A33, SLC27A5, SLC31A1, SLC44A5, SLC6A6, SLTM, SMARCA4, SMARCC1, SNRNP70, SNW1, SOS1, SPAG9, SPATS2, SPIDR, SRPK1, SRPK2,
SRRM2, ST3GAL1, ST8SIA6, STAT5A, STAT5B, STAU1, STK24, STRN3, STX12, SUGP2, SZRD1, TAC4, TAF2, TAF4B, TANK, TAOK1, TAOK3, TASOR2, TBC1D23, TBL1X, TBL1XR1, TCF12, TCF3, TENT2, TET1,
TGOLN2, THOC2, THSD4, TIAM2, TMEM131, TMEM181, TMEM245, TMEM50B, TNFRSF10A, TNPO2, TOMM7, TOP2B, TPX2, TRAP1, TRAPPC9, TRIM14, TRIM27, TRPM7, TSEN2, TSPAN14, TTC1, TTC17, TTC3, TTC38, TTLL10,
TUBB, TYW1, TYW1B, UBE2G2, UBE2L3, UBE2Z, UBE3D, UBN1, UBR1, UBR5, UCHL5, UPF3A, UQCRC2, UQCRH, URB1, USP15, USP32, USP47, USP7, UTRN, VAPA, VHL, VPS13D, VPS45, VRK1,
VWA8, WDPCP, WDR70, WSB1, WWC2, WWOX, WWP1, XKR3, XPO4, XPR1, YEATS2, YTHDC2, ZC3H4, ZC3H7B, ZCCHC7, ZDHHC3, ZFPM2, ZFYVE28, ZMYND8, ZNF124, ZNF292, ZNF644, ZNRF3, ZYG11A
